Gene list: NPAS1
Species: Homo sapiens
Database: Harmonizome dataset CM4AI KOLF21J CRISPRi Gene Perturbation Atlas
Description: neuronal PAS domain protein 1. The protein encoded by this gene is a member of the basic helix-loop-helix (bHLH)-PAS family of transcription factors. Studies of a related mouse gene suggest that it functions in neurons. The exact function of this gene is unclear, but it may play protective or modulatory roles during late embryogenesis and postnatal development. [provided by RefSeq, Jul 2008] (NCBI Entrez Gene Database, 4861)
Set type: gene perturbation
Association: gene-gene perturbation associations by differential expression of gene A following perturbation of gene B
Measurement: gene expression by RNA-seq

Increased expression (237):
SLFN11, TM4SF20, PEAR1, CLEC19A, CORT, FOXR1, DSG3, C6orf58, SSMEM1, GDNF, NEU4, SSTR1, HES7, CD5, SRMS, NYAP2, FGF21, SLC26A4, ROBO4, KLRK1, ZEB2, SLC35G6, ZNF467, GRIA2, GABRA4,
SSTR5, ATOH1, GDF9, MYO1G, KISS1R, TNFSF4, NMUR2, FAM9B, SLC10A5, PANO1, FGF6, B3GNT8, MUC22, SLC9C2, TRPV6, SNPH, PTGER4, RGPD4, KHDC3L, SYCE3, TMEM121, C1GALT1C1L, SPINK13, CCDC83, CIMIP2C,
ST6GALNAC1, TRPC7, TMPRSS7, PROX2, CLEC6A, LRRN4CL, SOAT2, COX8C, TIMD4, PTH, AVPR1B, ZNF726, CIMIP7, CFAP299, DEFB131B, DUSP29, FLACC1, TOMT, H1-6, NECTIN4, PHF24, EIF2S3B, BLNK, MS4A13, GJD2,
CLDN9, ARL5C, SCRG1, ELAVL4, TBX20, HBA2, SPMIP9, PRLHR, MS4A6E, SRL, IRF4, VSX2, PIWIL1, C1QTNF1, SLC45A2, PDE1B, GZMA, PTP4A1, CBLN2, FCGR2A, GOLGA6L4, GAPDHS, TMPRSS11A, TTC9B, PCDHGB5,
GDPD3, AMN, GFI1B, OR52L1, TMEM132E, RNF112, EDN2, DAW1, GBX1, RERGL, FITM1, PIK3C2G, SLC7A4, LHX5, POU3F2, NUTM2D, SUN3, RBM24, SLC17A8, RSPH10B, RAB40AL, APOC2, SIAH3, PSKH2, COL17A1,
CCDC27, FAM209A, ABTB1, ERICH6B, ITGB7, RAD51AP2, HCRT, UBQLNL, TTC16, AQP3, ARR3, ANKRD60, LAMP5, LPA, GPR150, GPR146, LMX1B, SLC39A12, ADGRA1, DKK1, SNAP91, GOLGA8K, MS4A12, PASD1, RIIAD1,
SLC36A3, VPREB3, CHST5, GHRH, TRHR, GRM6, ERVV-2, SPTA1, PSG8, BPIFC, TMPRSS12, C4BPA, CAPSL, RTN4RL1, CD8A, NKX6-2, LMAN1L, GREM1, POU5F2, SLX1A, SULT1C4, DCDC2B, CBX7, CFAP141, HDAC8,
TNNI3, PSMC4, IKZF5, ZNF383, PRDX4, DNAJB6, NUDT19, CRKL, LHFPL2, RPL31, CASP10, FAM177A1, ZNF667, OSBPL2, KIAA1755, ARRDC1, GCNT3, CMSS1, BABAM1, HDAC1, SETD1B, FAM229B, PMS2, PLEKHA6, DMC1,
TMEM9B, WARS2, LPGAT1, FAM171B, PTPMT1, PIM2, FOXN2, SLC44A2, FAM110A, APOC1, KLHL35, RAG1, OR4D1, ITIH4, MAMLD1, EML3, PCNX4, PSMD11, MAP3K5, RPL23A, MIF4GD, TRPV4, IQSEC1, BMAL1, LRGUK,
IFT80, ERG28, TSNARE1, ALDOC, TRIM21, HIGD2A, CR2, WDR4, PID1, YBX2, DDR2, FAU

Decreased expression (131):
ARTN, RASD1, ZNF446, SMTNL2, STAC3, KLK1, PLEKHO2, SOAT1, BCL6B, NPIPB6, VSTM4, MORC4, RNF32, RNF208, LRRC63, SHE, CATSPERT, F2, MAP1LC3C, PHOSPHO1, SFTPD, ARSI, SPINK1, NAT16, ADAM29,
CPB2, RAMP3, LRRC55, ACADL, LRG1, SLC22A6, BORA, BMP8A, PFKFB1, TTLL13, PCDHGA9, HLA-DMB, CFAP47, RLN1, SPHKAP, PCDHGA8, EOLA1, DAPL1, CFAP206, NACA2, FAM78A, ZNF723, RTBDN, ADAM8, CDH10,
EMX1, RGL3, NEURL1, MMAB, GCHFR, GPA33, HYDIN, THNSL2, UBE2D4, PTCD1, GRIK1, DPM3, CTNNBIP1, PSMG3, ARSA, RPS19BP1, RGPD6, FLVCR1, ZDHHC12, PCK2, FNDC5, H4C11, SMIM10L2A, PLEKHA7, RAB3IP,
DUS1L, SPARC, DAG1, TPMT, METTL4, CNKSR1, ONECUT2, IRF9, FAM178B, EFR3B, PTK2, KATNA1, ENKD1, TDRKH, TEX10, HTR2B, ALS2CL, VWA5B1, CNTD1, ZNF521, GPR137C, HPDL, CCDC61, MAP4K5, ASF1B,
GAS2L1, TARBP2, SLC31A2, RHBDL2, BTBD3, PIGA, ZFP64, RSU1, TAF12, LINGO3, MESP2, MSS51, PIWIL4, HP1BP3, RNASEH2B, HDHD3, FAM161A, IL7, CASD1, SCN5A, LSM10, BRIP1, MEDAG, MYORG, ATP6V0C,
PPM1K, CFAP43, DPEP1, SLC25A44, CALB1, STRIP2
